Set: CRCGN014_HEPG2_3H:F07
Species: Homo sapiens
Database: Harmonizome dataset Carcinogenome Chemical Perturbation Carcinogenicity Signatures
Description: UnTrt perturbation at 3 h in HEPG2 (Carcinogenome)
Set type: small molecule perturbation
Association: gene-small molecule perturbation associations by differential expression of gene following small molecule perturbation
Measurement: gene expression by L1000 assay

Increased expression (26):
GSTZ1 CXCL2 PPARG INPP4B TCEA2 ADRB2 RRS1 TMEM109 RPL39L HERC6 PEX11A KCNK1 AXIN1 CEBPZ RPP38 PLSCR1 CSK SFTPB GPER1 MAP7 SYNGAP1 NFATC4 CEP57 GPATCH8 POLG2
ARID4B

Decreased expression (16):
LDHD, DNAJC15, ISOC1, TRIB3, EIF5, LOC124907782, SLC7A5, MAP4K4, BPHL, SOAT2, RGS2, NVL, OXA1L, NRIP1, SMC4, EGF
